# GPR160 knockdown 96h HCC515

Organism: Homo sapiens
Source: Enrichr library L1000 Kinase and GPCR Perturbations
Set type: genes differentially expressed after knockdown, knockout, mutation or overexpression of the named gene
Resource: https://clue.io/

Up-regulated or higher (300):
AARS1, AARSD1, ABCA1, ACVRL1, ADPGK, AHI1, AKAP13, ALDH3B2, ALDOC, ALX4, AMZ2, ANKRD1, AOC4P, AOPEP, APCS, ARHGAP17, ARID3A, ATP2A2, AUH, AURKC, BBS4, BCO1, BRAP, CACYBP, CBLB,
CBLL1, CBX8, CCAR2, CCDC85B, CCN5, CCNT2, CCT8, CDH18, CDH22, CDKL5, CEP131, CEP97, CFAP43, CFAP46, CFHR5, CHD8, CHRNA10, CILK1, CNNM3, CRACDL, CXXC4, CYP4F8, CYRIB, DAB1, DDX21,
DDX27, DGCR5, DGCR6L, DHX34, DLG5, DNAH9, DNAI1, DNAI2, DPF1, DRD1, DTNB, DTWD1, EEF1E1, EFCAB6, EIF3F, EIF5A2, ELAC1, EML3, EPB41L4A, F8, FAM124B, FAM76A, FANCE, FARS2, FBRS,
FBXL18, FGF22, FLT4, FMR1, FNDC11, FRMD8, FUT6, GABRG2, GDNF, GFM1, GFOD1, GHSR, GIMAP6, GLP2R, GMNN, GOLGA2, GOLGA2P5, GPR4, GPR6, GPR65, GPR68, GRIA1, GRIN1, GRN, GSK3A,
GTF2A1, GTSE1, H2AC18, H3C11, HCG4, HLA-DOA, HLA-DRB4, HLA-F, HOXB1, HOXB8, HRAS, ID2B, IFT54, IL12RB1, IL12RB2, IL17A, IL18BP, IL2, IL25, IQCH, ISG20L2, KATNB1, KATNIP, KCNJ1, KLHL1,
KLHL35, KLRC4, KNL1, KRI1, KTN1, LAMTOR5, LGALS8, LILRB5, LIPA, LOC100288594, LOC730227, LRP2BP, LRRC23, MAGEB4, MAML3, MAPK4, MAPKAPK5, MCCC2, MCM2, MICOS10P1, MIF, MIR622, MT4, MTNAP1, MTX2,
MYBL2, MYO5A, NCF1C, NCLN, NDST4, NFYB, NME5, NOP53, NPHP4, NQO1, NRDE2, NTN1, NUP50, OLFML1, OR3A1, OR7C1, OR7E24, OTULINL, PACC1, PATZ1, PDCL, PDE11A, PDE1B, PHYHIP, PIGZ,
PIH1D1, PIK3R4, PKD2L2, PLEKHH3, PLG, POLG, POLR1F, POLR2J2, POM121L9P, POU2F1, PROSER1, PROZ, PRRC2A, PSD4, PSMG2, PTGER3, PTPRS, QTGAL, R3HCC1L, RAD51B, RAPGEF3, RARS2, RBM10, RBM26, RFXAP,
RIBC2, RITA1, RNASEH2B, RNASEL, RNF121, RNF38, RORC, RPL6, RPL7, RPLP0, RRP12, RTCA, RUBCN, RUNX3, S1PR4, SASH3, SBNO2, SEMA3B, SEMA3G, SEPTIN10, SERGEF, SFRP5, SHH, SIAH1, SLC11A1,
SLC17A6, SLC19A4P, SLC2A8, SLC5A12, SMARCE1, SNRNP200, SNRPG, SOS2, SOX1, SOX30, SPACA1, SPACA9, SPATA31C2, SPC25, SSTR4, SSX3, ST3GAL1, ST6GALNAC2, STX12, STXBP2, SUV39H2, SYTL2, TAS2R14, TCF20, TCOF1,
TCTA, TGFBRAP1, THBS3, THOP1, TIMM22, TNKS2, TOB2, TOMM40, TONSL, TRAPPC9, TRIP13, TTC9, TTLL5, TUBGCP2, TXNRD3, UBE2O, UNC119, UPF1, URB1, VGLL3, VNN3P, VPS53, WARS1, WNT11, XAB2,
XPNPEP2, XRCC3, XRCC4, XYLB, ZC3H7B, ZFP2, ZIC4, ZMAT4, ZNF142, ZNF221, ZNF227, ZNF236, ZNF268, ZNF37BP, ZNF442, ZNF467, ZNF692, ZNF764, ZNF787, ZNF813, ZNF839, ZNF84, ZNRF4, ZPR1P1, ZZEF1

Down-regulated or lower (300):
OR1F2P, BCL7B, MYCBP, AGL, DKFZP434A062, CLEC16A, PPP2R5B, CYP2W1, CLDN9, RPS23, FBXO2, FNBP4, RPL32, LDB3, NECAP2, TNRC6B, GFRA3, RAPSN, RRAGA, GSN-AS1, PRSS16, EDEM2, TASL, CACFD1, CDH12,
CYP2B6, CCDC70, KLHDC10, SNRPN, LYPLA2P1, GET3, ATP6V1C1, BEX1, TTC28, FMO4, PIK3C3, ORC5, FAM106A, ITGA10, UMPS, NTSR1, PTAFR, IQCB1, LRCH1, SH3BP2, WBP11, PSMB10, PIP5K1C, CSRP1, PLSCR3,
OR7E14P, NRG2, HTR1A, PTCD2, RHO, KSR1, PSMD1, VCAN, ITGAE, GDF11, LGALS13, CLCN4, RFPL3, LIFR, LHPP, NPAS3, PLXDC1, IFNA17, CCK, RIT2, NDUFA8, PIGN, TAS2R13, TSPOAP1, SSTR5,
FBXO5, CNTN2, SCAND2P, HLA-A, PRDX2, ZNF408, WDR48, FAM182A, ABI2, MTCH2, TLR2, NECAP1, FMO6P, WWP2, FAM186A, IL7R, APTX, GRAMD1B, CSNK2A1, TFDP3, SEC24A, FPR1, CASS4, USP47, RHD,
ZNF41, N4BP2L1, RPS5, TBX4, PTDSS2, CEACAM4, CLEC4M, MKKS, MEAF6, YIPF4, KIAA0319L, MGST2, CEND1, DCAF8, CABP1, KPNA1, PIWIL1, PTPRD, CELF1, FXR2, DYRK3, KLK2, SNX27, ATXN7, DBH,
TNNI3K, ADAM18, YJU2B, RHAG, TCHH, RAB4B, GABARAPL2, SMIM7, POU2AF1, IKZF1, TUBA8, POU5F1B, SDF4, PRORP, MAP3K19, KIR2DL2, KIFBP, PRDM5, TXNL4A, ODAD2, ACKR2, MSRA, FAM66D, EVA1B, PCDHA5,
APH1B, INPP4A, IBA57, ALK, SMO, TFCP2, ACBD4, INPP5J, CD6, SHBG, CHRD, CNTLN, PRKRIP1, EXOC7, GOLGA4, LOC339290, TRIM15, P2RX4, RIT1, SF1, SIPA1L3, CD151, ADAM20, ZBTB22, TIMM44,
TTC17, KCNJ9, EXT2, COQ9, TOLLIP, PTGIR, FOXF1, ABCD2, GTF2B, MTHFD2L, AFF2, HCK, FARSA, SNHG14, PLA2G3, ATP5PB, MRPL34, CHRNG, SLCO1A2, USP49, PCSK6, PGK2, NOP16, CDK13, LOC79999,
SERPINB8, MARK3, SIRT2, UBE2M, MARCHF3, RFX2, CSK, RAB40A, UBQLN3, SELENOF, CRY1, MGAT5, MRPL39, NSUN5P2, PLOD3, HSD17B10, ADAMTS8, TMEM151B, DOHH, ADRB3, RMND5B, PADI4, MEF2D, MYL7, GDPD2,
DISC1, SLC9A7, DRP2, EDA2R, MXD1, GUSB, DCTN5, CCDC198, H1-1, GRM5, PLXNA2, ARMH3, BTBD2, FBXO22, OFD1, BCL2L13, LAMP2, TRAPPC3, TSPO2, AKTIP, MED27, TEX28, VOPP1, CTDSPL, BTN2A3P,
RET, UBE3A, DYNC2I1, F10, MLH1, LGI2, DDR1, SMAD9, CHRNE, SPAG7, PLEK, HERC3, PLA2G12A, EVX1, AP2B1, VPS13C, GRIN2C, VPS8, HIGD1A, TSPY1, ATP8B2, UTP6, EBI3, MAGEA10, CALU,
ADCY10, KPLCE, TBC1D2B, HBZ, POU6F1, N4BP2L2-IT2, CBR4, HMHB1, GABRR2, FAM110D, GSAP, ARMC6, INTS15, UNC5C, FUZ, DOC2A, SLCO1B1, MUL1, ALLC, RNF122, POLR2L, PCDHGA9, CHRNA6, CPLX2, SPIN1
